# BRD-K49865102_PD-0325901_HCC515_24_h_0.04_um

Organism: Homo sapiens
Source: Harmonizome dataset LINCS L1000 CMAP Signatures of Differentially Expressed Genes for Small Molecules
Set type: small molecule perturbation
Association: gene-small molecule associations by differential expression of gene following small molecule perturbation
Measurement: gene expression by L1000 assay

Increased expression (208):
CREB1, CEBPD, RASSF2, PDZK1IP1, CFB, PBX1, IL6R, DHCR24, BPHL, S100A10, SCNN1A, SYBU, DUSP3, TM7SF2, NNMT, CBR1, IFI27, 1060P11.3, CAPN1, SCGB1A1, AKR1B1, VWF, ZNF91, TCFL5, IFITM2,
CDH1, NELL2, CRIP1, CLDN3, PLCB4, KIAA0232, INPP5A, JUP, SPINK1, MXRA5, EPHB2, IDH1, NEBL, CHST15, CYP4B1, TNFSF10, POU2AF1, GPX2, HBB, IGKC, QPRT, ANXA2P2, HTATIP2, VAT1, CTSD,
SPINT2, FCGBP, MGST3, MYL9, CD24, FGA, ALDH3B1, IGHD, CTNNA1, TRAC, ENPP2, PRSS23, HDAC6, ID3, PIR, ELF1, TUBA1A, ARL6IP5, C5, DEFB1, SNAP25, LXN, IFITM1, CXCL5, PAPSS2,
EIF1AY, S100A14, DSTN, TRPM4, TUBB2A, NEFH, IFITM3, TRIM29, FXYD3, CYP1B1, UGDH, CHGB, FADS1, PSAP, SERPINA1, VDAC1, AKR1C1, TCTA, MSMO1, LCN2, SPOCK2, SPDEF, MUC1, F13A1, DCTN1,
WFDC2, AAMDC, LAMP1, MLF1, ERBB2, SLC39A6, NUPR1, HMGCS1, TCTN1, MTSS1, ATP6V0D1, KRT7, MAGED2, UCHL1, MATN2, RGCC, NLGN4X, TAPBP, TTC39A, ANXA4, FGFR4, ARHGAP29, TSC22D3, ACKR3, GPX3,
AMACR, PAX8, RBM47, GSTP1, STOM, KDM5D, CYP1A1, SQLE, TNNC1, MVP, CXADR, RFK, PIK3R3, CSTB, DRAM1, AKR1B10, IDI1, SEMA6A, ALDH3A1, REEP5, LBH, UCP2, RPS4Y1, STAT3, H2BC5,
RARRES1, FGG, CFD, KRT5, ZNF274, SORD, DHCR7, AHNAK, TUBB2B, SLPI, THSD7A, AGT, ZC2HC1A, ID1, FGB, SCARB1, AKR1C3, MSMB, NSG1, ATP6V0E1, DDX3Y, BPIFA1, AKR1C2, GDE1, SEL1L3,
CDH3, NAT1, PROM1, AOPEP, GALC, VAMP1, INHBB, FHL1, TACSTD2, SCD, ME1, FLRT3, TNNT1, XBP1, TAC1, TSPAN4, AGR2, BBLN, REG1A, PXDN, HMOX1, LITAF, H2AC6, RETREG1, SDHC,
PHYH, NR2F2, HSPB1, TOX3, EFNA1, NEFL, CARMIL1, EGFL6

Decreased expression (169):
UPP1, GLIPR1, TRDV3, DUSP6, FOSL1, STC1, MTA1, CDC20, CXCL1, CDA, EGFR, DKK1, CXCL11, SFRP1, TOP2A, PDE4B, PRG2, LYZ, TESC, ZEB1, AZGP1, SLCO4A1, KCTD5, PHLDA1, SUV39H1,
SRGN, SPRED2, GPER1, GAS1, TFAP2C, GRB7, IL13RA2, HLA-DRA, CCL2, FLRT2, CAPRIN2, TMEM158, BDNF, CHIC2, CXCL14, PTX3, CXCL8, RGS5, PRSS3, PLAUR, ADORA2B, PMP22, MICAL2, OPHN1, PTPRZ1,
SOX9, DPYSL3, NT5E, PSRC1, HAT1, ANXA10, EIF5A, SMC1A, DNAJA3, EFEMP1, AIM2, CHST12, ATF3, ADRB2, PLK1, ARL4C, IGHM, ANXA1, IER3, NFIB, HPGD, HYOU1, EREG, MELK, PLPP3,
ELANE, FBP1, TRD, SFRP4, SLC6A8, CXCL9, MAFF, PPAT, SPINK2, TRIB2, APOE, TSPAN5, IGLL1, KCNN4, SULF1, BIRC5, HOPX, NR2F1, UBN1, CYP27B1, NRGN, DUSP4, DPYD, TEX30, SYNJ2,
CHI3L1, CCL8, HSPD1, CCNA2, HMGB2, HK2, CLC, PAX6, TENT5A, STX1A, S100A12, WARS1, HLA-DPA1, H4C3, ENC1, ETV1, EGR3, SPRY2, ADAM12, CXCL3, P3H2, NRN1, RRM2, ALDH1A2, LMO4,
RHOBTB3, NACC2, LGALS2, CLEC2B, ZWINT, TIAM1, LY6E, ETV5, CST7, NIBAN1, ME2, GAL, ZNF395, PDGFRA, CALML3, MYBL1, LYPD1, FST, MET, EIF1AX, SATB2, SCD5, CTNNAL1, PHLDA2, CDC42EP3,
GEM, CENPU, GNLY, SCYL3, EGR1, EGR2, HBEGF, APOD, FGFR3, CSTA, XIST, FOXG1, SERPINE2, IDO1, KIF14, GREM1, CXCL12, SRRM2, YKT6
